# nSR100/Srrm4 Hippocampus Knockout GSE65818

Organism: Mus musculus
Source: Enrichr library RNA-Seq Disease Gene and Drug Signatures from GEO
Set type: genes differentially expressed between conditions of a GEO RNA-seq study
Resource: http://www.ncbi.nlm.nih.gov/geo/

Up-regulated or higher (499):
Fam193b, Jpt1, Luc7l3, Fubp1, Mdga1, Mau2, Ezr, Slc38a6, Gse1, Zmym6, Sacs, P4ha1, Rps12, Mfap4, Stx16, Paxbp1, GM10800, Mga, Npc2, Celsr1, Txlna, Ube3a, Ifi203, Rbm33, Rpl8,
Fgd4, Syngap1, Rps19, Tial1, Jmjd1c, Peg3, Rps24, Gm12918, Pabpn1, Ttc4, Gpm6b, Hnrnpc, Fut9, Myl6, Xpo1, Dot1l, Hook3, Nopchap1, Nedd4, Zfp292, Tia1, Srcin1, Spag9, Man2a2, Mif,
Zfp383, Kmt2a, Neurod6, Krit1, Klhl7, Cacna1c, Tmem131l, Sf3b1, Ddx5, Gm42669, Herc1, Gm7336, Tenm4, Tnpo1, H3f3a, Rpl41, Pkd1, Id2, Trp53inp1, Gm10275, Ttc28, Acin1, Gm4631, Ddx17, Csde1,
Cd24a, Rasal2, Zbtb20, Trio, Naca, Rpl23, Rpl10, mt-Cytb, Rpl37rt, Rpl31, Hddc3, Dmxl2, Ctsb, Zcchc7, Foxg1, Gm9843, Rbm5, Kalrn, Dmpk, Eif4a2, Serpinh1, Antxr1, Tnrc18, Vegfa, Mmd2,
Clk4, Sez6, Micu2, Rbm28, Celsr3, Pou2f1, Rpl30, Gm26992, Pgap1, Pkm, Ezh2, Lrch3, Rps14, Eif3k, Eef2, Tcf4, mt-Atp6, Rpl3-ps1, Rps27, Cacna2d1, Gm17131, Rpl9, Ldha, Slc25a27, Rpl39,
Rpl35rt, Dcaf8, Rpsa, Ide, mt-Nd6, Zgpat, Rpl18, Arglu1, Ppib, Rbm39, Lrp8, Rps29, Lrp1, mt-Co2, Cst3, Tpt1-ps3, Ankrd11, Gria2, Ccnt2, Hbb-bt, Zbtb18, Chd2, Mllt6, Abcc5, Serf2,
Dst, Igfbpl1, Tmem72, Tiam2, Ryr3, Ftl1, Tsc22d1, Rpl27a, Col12a1, Rpl6, Mdn1, mt-Co1, Rps18, Rai1, Lmo7, Eef1b2, Zkscan3, Hectd4, Sorbs2, Marf1, Wsb1, Dbi, Mical2, Ptprs, Eif4b,
Prdx2, Zfp106, Lhx2, mt-Atp8, Nktr, Atp11a, Rpl24, Rpl32, Rps10, Nr2f1, Tpi1, Clec16a, Shank1, Grik2, Ptma, Fat4, Rps4x, Cacna1g, Gm28661, Kif21a, Arhgef2, Sfi1, Rpl36a, Fgfr1, Ttc14,
Arhgef1, Unc13b, Rps15, Chd7, Gpc2, Prdm8, Pfkp, Chd6, Pou3f3, Chchd2, Vim, Rps7, Rpl29, Rps3a1, Zfp932, Nfib, Zfp445, Hbp1, Ank3, Gm17132, Rpl21, Hnrnph1, Ccdc136, Rbmx, Rufy2,
Luc7l2, Ntng2, Rps21, Srgap3, Abca1, Rpl13, Ubn2, mt-Nd3, Dvl1, Cdk5rap2, Fbf1, Supt20, Chd3, Son, Mdm4, Igfbp2, Gpm6a, Rps3, Cpsf6, Rps27a, Klhl24, Nhlh2, Syne2, Btaf1, Ogt,
Zfhx2, Clk1, Rpl14-ps1, Eno1, Pdia6, Rpl36, Gm42785, Col11a1, Rps23, Rpl38, Dennd11, Thbs3, Nme2, Ubb, Rpl4, Noct, Dlgap4, mt-Nd4, Nono, Atp6-ps, Nrbp2, Hmgn2, Gm13394, Mycbp2, Nbeal1,
Akr1a1, Rplp0, Tead2, Reln, Rpl7, Ubp1, Rpl15, Cep250, Zfp57, Cacna1e, Ap1g2, Rps6-ps4, Gramd1b, Rps7-ps3, Igf1r, Tpt1, Rpl31-ps8, Rpl34, Prox1, Vcan, Rbm4b, Far1, Rps23-ps1, Ndnf, Rpl13a,
Ivns1abp, Ufd1, Rfx3, Ddx39b, Ints10, Rbfox2, Phf21a, Tardbp, Rpl10a, Rpl10a-ps1, Rps12-ps3, R3hdm1, Rps20, Rpl17, Slc25a36, Tnrc6b, mt-Nd4l, Pnn, Flnb, Kdm3a, 5830417I10Rik, Scg5, Znrf1, Safb2, Nisch, Rps28,
Gga2, Rps25, Pde7a, Eml5, Nfasc, Cacnb4, Igsf9, Ccdc88c, Nvl, Kcp, Neurod1, Bcl11a, Rpl27-ps3, Nfat5, Gm8113, Frmd4a, Ing4, Leng8, Zscan26, Rpl26, Stmn4, Ankrd10, Rps16, Gm14391, Sema3c,
Kdm7a, Rpl7a, Zc3h11a, Plekha1, Rps11, Cdon, Guf1, Rpl10-ps3, Mtrnr2l7, Eif3e, Dynll1, Rps15a, Col5a2, Rsrp1, Cnn3, Rps5, Plxna3, Bnip2, Ccnl2, Plxnb2, Lrrc45, Thtpa, Dclk2, Snrnp70, Brwd1,
Rplp1, Gm7536, Fkbp8, Rpl35, Eln, Ddx3x, Gpi1, Srrm2, Hspa5, Hba-a2, Rpl37a, Cers4, Srsf5, Ppia, Robo2, Kcnq2, Tra2a, Rps26, Mef2c, Sptan1, mt-Nd1, Pnisr, Matr3, Gm29216, Kcnq3,
Gm10600, Rpl22, Zfp608, Myo9b, Rpl18a, Fat1, Cdk4, Ago3, Sdcbp, Ctsd, Zbtb37, Dusp11, Ccdc50, Hspa8, Rpl11, Zfand6, Clasp2, Rps2, Hnrnpa2b1, Gm45038, Gm42927, Rack1, Neurog2, Tead1, Carmil3,
Rpl28-ps1, Eif2s3x, Tspoap1, Rpl23a, Rnasel, Hba-a1, Atp11c, Arhgef9, Eef1a1, Pik3c2b, Arhgap21, Rps13, Ccnl1, Sbf2, Zfc3h1, Hdac5, Bltp1, Npm1, Tanc2, Eif3h, Srsf11, Rps8, Birc6, Rpl19, Fabp5,
Flna, Zfp266, Gm15500, mt-Nd5, Zfp207, Ldb1, Tacc2, Tro, Atrx, Rnf112, Uba52rt, Dpy19l1, H13, Hnrnpa1, Pign, Srsf6, Prpf4b, Smg1, mt-Nd2, Uba52, Hbb-bs, Tmsb4x, Zfp950, Kmt2c, Fat3,
Rps17, Kmt2d, Agrn, Satb2, Numa1, Myef2, Plppr3, Phf20l1, Phip, Rps16-ps2, mt-Co3, Golga4, Macf1, Gramd1a, Rps6, Rpl37, Plekhg2, Ralgapa1, Gm10052, Etnk1, Draxin, Sfswap, Hsp90b1

Down-regulated or lower (496):
Gja1, Nckap1, Tmod2, Tubb4a, Hnrnpa3, Syp, Basp1, Lasp1, Scamp1, Robo1, Vcp, Slc7a5, Nbea, Ubqln1, Sptbn1, Rnf187, Acaca, Tmem130, Wdr7, Atp1a3, Ppp1cb, Sv2a, Mtpn, Mllt11, Wdr1,
GM15662, Cmip, Prrc2b, Smarca4, Prkaca, Gnal, Myo5a, Nucks1, Gabbr1, Msmo1, Erdr1x, D430019H16Rik, Lpl, Fscn1, Coro2b, Grb2, Kidins220, Mlf2, Cd200, Ubc, Ywhae, Cdk5r1, Rab1a, Dhx9, Gng2,
Kdm1a, Atp1a2, Mapk1, Wsb2, Nova2, Cntn2, Panx1, Psip1, Ap2b1, Pitpna, Fbxo21, Cxadr, Gabra5, Idh1, Akt1, Cldn34c1, Ywhag, Ids, Tmx4, Lmnb1, Fam117b, Kif5c, Zcchc12, Tomm70a, Bdh1,
Phactr1, Atp9a, Elavl3, Fth1, Fads2, Trim67, Ephb2, L1cam, Plxna1, Cep170, Prpf19, Apba2, Ndrg4, Azin1, Hcfc1, Lrp11, Erc1, Klc1, Bsn, Kif5a, Fyn, Calm3, Rab6a, Kif1a, Map9,
Tpm3, Atp5f1b, Myl12b, Adgrl1, Hjurp, Dcx, Cadm1, Nkain1, Vat1, Nrxn2, Reep5, Glud1, St6galnac5, Tcaf1, Trp53inp2, Rala, Ppp3r1, Grin2b, Prkacb, Hmgcs1, Clip3, Dcaf7, Calm2, Atp2c1, Dlg4,
Polr2a, Ywhah, Rtn4, Tmem181a, Rybp, Synj1, Ywhaz, Rpl3, Tspan7, Cdk5r2, Ttyh3, Hnrnpab, App, Pik3r1, 5031439G07Rik, Efnb3, Maged1, Abi2, Nrp2, Tmem181b-ps, Nrxn3, Napb, Hspa9, Map6, Mapt,
Ptprd, Arf3, Nf2, Cacng4, Agap2, Cyfip2, Sh3glb1, Cplx2, Dynll2, Ykt6, Ppp3cb, Prrc2a, Map1b, Tbc1d16, Aars1, Gm10359, Xpr1, Myo16, Marcks, Usp22, Snhg11, Cdh11, Evl, Gabrb3, Gna12,
Dynlt1b, Dbn1, Sdc3, Mapk6, Cpe, Tnpo2, Ncam1, Nnat, Ppp3ca, Arhgap33, Sez6l, Fdft1, Nfe2l1, Wdfy1, Ptprz1, Rnf152, Cyria, Scd2, Morf4l1, Crmp1, Gabbr2, Calm1, Cenpb, Pdzd4, Large1,
Gabra2, Phc1, Trim44, Sox1, Tdg, Adnp, Tubb3, Tmem178b, Clstn1, Eif1, Islr2, Pafah1b1, Map4, Mapk8ip2, Slc16a2, Rab11b, Mmp24, Atcay, Parp6, Hsp90ab1, Cttn, Dnm3, Gnao1, Actg1, Brd2,
Arhgdia, Gap43, Pacs2, Actr3, Kifap3, Dag1, Syn1, Hnrnpd, Timp2, Atxn7l3b, Arnt2, Gnai1, Rnf157, Scg3, Arl8b, Nucleolin, Dlx1, Prkar1a, Rnf14, Gria1, Camsap1, Cyp51, Nptxr, Ncald, Dnajc5,
Pcdh1, Agap1, Ywhab, Rusc2, Slc7a1, Mtss2, Eif4g2, Snap91, Smap2, Insig1, Sptbn2, Snca, Ap2m1, Rpl35a, Ube2d2a, Stxbp1, Lhfpl4, Stmn1, Ppp2r1a, Eif4g3, Cltc, Rac1, Ppm1g, Klhl23, Rangap1,
Fgf13, Rab10, Hmgcr, Cfl1, Nrcam, Gprin1, Gnas, Zic4, Pcbp2, Tenm2, Grm5, Ncoa1, Rnf182, Marcksl1, Tulp4, Dpysl2, Ina, Fasn, Hspa4, Nrxn1, Actb, Disp2, Gm28438, Celf4, Add1,
Cs, Sema4f, Trappc8, Opcml, AC149090, Nfix, Ndn, Aco2, Cyrib, Rnps1, Atp5f1a, Arl8a, Pafah1b2, Arl4c, Cplx1, Fkbp1a, Spock2, Magi1, Rbfox1, Uba1, Negr1, Col4a1, Stx7, Dclk1, Oxct1,
Rad23b, Chd5, Wdr6, Mapre2, Pcdhga8, Khdrbs1, Tnc, Atp6v0c, Pja2, Ubqln2, Srebf2, Cdc42bpa, Ncan, Atxn10, Amph, Srrm4, Stx1b, Snn, Sbk1, Enc1, Prkar1b, Vamp2, Npepps, Spin1, Astn1,
Picalm, Rab6b, Ogdh, Atp2b1, Camk2a, Cnih2, Eif5, Ap2a1, Nes, Zic1, Lsamp, Dhcr24, Phyhipl, Gad1, Irgq, Gnb2, Dpysl3, Coro1c, Rab2a, Lrrc8b, Syt1, Top2b, Sparcl1, Erc2, Tmem127,
Maz, Ncapd2, Hnrnpk, Kctd12, Uchl1, Mapre1, Aplp1, Sqle, Matcap1, Lars2, Atp1b1, Nrep, Kdm5d, Glra2, Alg2, Gnaq, Lancl2, Dnm1, Hnrnpa0, Inpp5f, Atp2a2, Fam168a, Gm12671, Slc1a2, G3bp2,
Ptms, Lonrf2, Kif3c, Tubb2a, Pfn2, Slc1a4, Dpp6, Kpnb1, Rtn3, Wasf1, Cand1, Cadps, Rab3a, Ttr, Snrpn, Camk2b, Foxk2, Gnb1, Actr2, Fto, Magee1, Hnrnpul2, Fam168b, Rad21, Eef1a2,
Reep1, Snap25, Jph4, Atat1, Syt4, Tspyl4, Ppp2r2c, Drosha, Lingo1, Prkce, Ctbp1, Ppp2ca, Pip5k1c, Hk1, Ncdn, Atxn7l3, Nsg2, Shisa6, Mvb12b, Cul3, Atp6v1a, Nell2, Ddx3y, H3f3b, Slc25a23,
Ncs1, Sh3bp5, Acot7, St8sia2, Kif1b, Nsg1, Klhdc10, Srp54b, Ulk2, Got2, Syn2, Prpf8, Fam177a, Zmym3, Dlgap1, Tuba1a, Cyb5b, Nsf, Tubb4b, Tubb2b, Fam171b, Slc6a11, Stmn2, Ptpn5, Pip4k2b,
Thra, Eif4g1, Rnf10, Palm, Eif2s3y, Tuba1b, Gdi1, Epb41l1, Olfm1, Rtn1, Tubb5, Ssrp1, Idi1, Cracd, Dnajc6, Lrrn2, Acat2, Dpysl5, Gapdh, Dner, Fdps

Study: GSE65818
